CPC009 PC3 6H-geldanamycin-10.0
Homo sapiens, Enrichr library LINCS L1000 Chem Pert

Set type: genes differentially expressed after treatment with a drug or compound
Resource: https://clue.io/

Up-regulated or higher (29):
- AURKA (aurora kinase A)
- BSPRY (B-box and SPRY domain containing)
- C5 (complement C5)
- CCKBR (cholecystokinin B receptor)
- CDH3 (cadherin 3)
- CNTN1 (contactin 1)
- DICER1 (dicer 1, ribonuclease III)
- DVL1 (dishevelled segment polarity protein 1)
- EID1 (EP300 interacting inhibitor of differentiation 1)
- EML3 (EMAP like 3)
- FRS3 (fibroblast growth factor receptor substrate 3)
- GADD45A (growth arrest and DNA damage inducible alpha)
- HAX1 (HCLS1 associated protein X-1)
- HSP90B1 (heat shock protein 90 beta family member 1)
- HSPH1 (heat shock protein family H (Hsp110) member 1)
- IGHM (immunoglobulin heavy constant mu)
- ITGBL1 (integrin subunit beta like 1)
- JUN (Jun proto-oncogene, AP-1 transcription factor subunit)
- MELK (maternal embryonic leucine zipper kinase)
- MSX1 (msh homeobox 1)
- NREP (neuronal regeneration related protein)
- OSER1 (oxidative stress responsive serine rich 1)
- PDE4DIP (phosphodiesterase 4D interacting protein)
- PHGDH (phosphoglycerate dehydrogenase)
- POLG2 (DNA polymerase gamma 2, accessory subunit)
- RITA1 (RBPJ interacting and tubulin associated 1)
- RPA2 (replication protein A2)
- UBE2L6 (ubiquitin conjugating enzyme E2 L6)
- ZNF586 (zinc finger protein 586)

Down-regulated or lower (13):
- ABHD5 (abhydrolase domain containing 5, lysophosphatidic acid acyltransferase)
- ARID5B (AT-rich interaction domain 5B)
- ATF1 (activating transcription factor 1)
- BDH2 (3-hydroxybutyrate dehydrogenase 2)
- BLCAP (BLCAP apoptosis inducing factor)
- CD27 (CD27 molecule)
- CLDN7 (claudin 7)
- DLEC1 (DLEC1 cilia and flagella associated protein)
- DPY19L4 (dpy-19 like 4)
- HNRNPH3 (heterogeneous nuclear ribonucleoprotein H3)
- IGFBP2 (insulin like growth factor binding protein 2)
- NTRK2 (neurotrophic receptor tyrosine kinase 2)
- TLCD3A (TLC domain containing 3A)
